Set: CPC001 HCC515 6H-wortmannin-10.0
Species: Homo sapiens
Database: Enrichr library LINCS L1000 Chem Pert
Set type: genes differentially expressed after treatment with a drug or compound
Resource: https://clue.io/

Up-regulated or higher (76):
- OTUB1 (OTU deubiquitinase, ubiquitin aldehyde binding 1)
- AMOT (angiomotin)
- GNAT1 (G protein subunit alpha transducin 1)
- ACO2 (aconitase 2)
- TLR5 (toll like receptor 5)
- CLCNKB (chloride voltage-gated channel Kb)
- PTK2B (protein tyrosine kinase 2 beta)
- ARAP2 (ArfGAP with RhoGAP domain, ankyrin repeat and PH domain 2)
- FRZB (frizzled related protein)
- KRIT1 (KRIT1 ankyrin repeat containing)
- DPT (dermatopontin)
- ATF4 (activating transcription factor 4)
- CBLL1 (Cbl proto-oncogene like 1)
- NPHP4 (nephrocystin 4)
- APOA1 (apolipoprotein A1)
- RREB1 (ras responsive element binding protein 1)
- SMC1A (structural maintenance of chromosomes 1A)
- DSP (desmoplakin)
- ABLIM1 (actin binding LIM protein 1)
- BCAP29 (B cell receptor associated protein 29)
- EDA (ectodysplasin A)
- CLN3 (CLN3 lysosomal/endosomal transmembrane protein, battenin)
- NT5DC2 (5'-nucleotidase domain containing 2)
- FBXL12 (F-box and leucine rich repeat protein 12)
- C11orf71 (chromosome 11 open reading frame 71)
- TMT1A (thiol methyltransferase 1A)
- MISP (mitotic spindle positioning)
- GTF2F1 (general transcription factor IIF subunit 1)
- FLNA (filamin A)
- EHD2 (EH domain containing 2)
- PRCP (prolylcarboxypeptidase)
- CASKIN2 (CASK interacting protein 2)
- CEP97 (centrosomal protein 97)
- SLC26A1 (solute carrier family 26 member 1)
- ELK4 (ETS transcription factor ELK4)
- KIAA0753 (KIAA0753)
- ZNF768 (zinc finger protein 768)
- OPRM1 (opioid receptor mu 1)
- LAMB4 (laminin subunit beta 4)
- CD47 (CD47 molecule)
- ABR (ABR activator of RhoGEF and GTPase)
- CSN3 (casein kappa)
- CYTH1 (cytohesin 1)
- NMT1 (N-myristoyltransferase 1)
- FTSJ1 (FtsJ RNA 2'-O-methyltransferase 1)
- CNKSR1 (connector enhancer of kinase suppressor of Ras 1)
- BNC2 (basonuclin zinc finger protein 2)
- TRIM13 (tripartite motif containing 13)
- EP300 (EP300 lysine acetyltransferase)
- POLD4 (DNA polymerase delta 4, accessory subunit)
- LHPP (phospholysine phosphohistidine inorganic pyrophosphate phosphatase)
- FLJ42627 (uncharacterized LOC645644)
- PLEKHH3 (pleckstrin homology, MyTH4 and FERM domain containing H3)
- NFIB (nuclear factor I B)
- CGA (glycoprotein hormones, alpha polypeptide)
- CHD3 (chromodomain helicase DNA binding protein 3)
- DSG2 (desmoglein 2)
- CLDN18 (claudin 18)
- ATXN10 (ataxin 10)
- ANKRD12 (ankyrin repeat domain 12)
- GNL3L (G protein nucleolar 3 like)
- GLO1 (glyoxalase I)
- CD81 (CD81 molecule)
- GNG5 (G protein subunit gamma 5)
- CHIC2 (cysteine rich hydrophobic domain 2)
- CACNB2 (calcium voltage-gated channel auxiliary subunit beta 2)
- FLT1 (fms related receptor tyrosine kinase 1)
- PCM1 (pericentriolar material 1)
- COMMD4 (COMM domain containing 4)
- BEX4 (brain expressed X-linked 4)
- WASHC3 (WASH complex subunit 3)
- CTRB2 (chymotrypsinogen B2)
- AMZ2 (archaelysin family metallopeptidase 2)
- HNRNPH2 (heterogeneous nuclear ribonucleoprotein H2)
- ADCY3 (adenylate cyclase 3)
- FAM184A (family with sequence similarity 184 member A)

Down-regulated or lower (76):
- ACSBG1 (acyl-CoA synthetase bubblegum family member 1)
- ADRB2 (adrenoceptor beta 2)
- AHR (aryl hydrocarbon receptor)
- AKR1B1 (aldo-keto reductase family 1 member B)
- ALX3 (ALX homeobox 3)
- AMACR (alpha-methylacyl-CoA racemase)
- ANAPC5 (anaphase promoting complex subunit 5)
- ANXA11 (annexin A11)
- API5 (apoptosis inhibitor 5)
- ARHGAP33 (Rho GTPase activating protein 33)
- ARHGAP35 (Rho GTPase activating protein 35)
- ARMC9 (armadillo repeat containing 9)
- ASMT (acetylserotonin O-methyltransferase)
- ATP5MJ (ATP synthase membrane subunit j)
- BAD (BCL2 associated agonist of cell death)
- BAHCC1 (BAH domain and coiled-coil containing 1)
- BCAT1 (branched chain amino acid transaminase 1)
- BCLAF1 (BCL2 associated transcription factor 1)
- BHLHE40 (basic helix-loop-helix family member e40)
- CARMIL1 (capping protein regulator and myosin 1 linker 1)
- CD24 (CD24 molecule)
- CD44 (CD44 molecule (IN blood group))
- CD53 (CD53 molecule)
- CD55 (CD55 molecule (Cromer blood group))
- CDC16 (cell division cycle 16)
- CEP85 (centrosomal protein 85)
- CLTB (clathrin light chain B)
- CRYZL1 (crystallin zeta like 1)
- DDX18 (DEAD-box helicase 18)
- DDX19A (DEAD-box helicase 19A)
- DLEC1 (DLEC1 cilia and flagella associated protein)
- EN1 (engrailed homeobox 1)
- ENSA (endosulfine alpha)
- FAM149B1 (family with sequence similarity 149 member B1)
- GRN (granulin precursor)
- HDAC6 (histone deacetylase 6)
- HLA-DMA (major histocompatibility complex, class II, DM alpha)
- HNRNPAB (heterogeneous nuclear ribonucleoprotein A/B)
- HOMER2 (homer scaffold protein 2)
- IGFBP1 (insulin like growth factor binding protein 1)
- ITCH (itchy E3 ubiquitin protein ligase)
- ITGA2B (integrin subunit alpha 2b)
- KCNK5 (potassium two pore domain channel subfamily K member 5)
- KNG1 (kininogen 1)
- LINC01565 (long independently transcribed non-coding RNA 1565)
- MELK (maternal embryonic leucine zipper kinase)
- OSGIN1 (oxidative stress induced growth inhibitor 1)
- PAXBP1 (PAX3 and PAX7 binding protein 1)
- POLR1HASP (POLR1H antisense, pseudogene)
- PPIB (peptidylprolyl isomerase B)
- RECK (reversion inducing cysteine rich protein with kazal motifs)
- RGS10 (regulator of G protein signaling 10)
- SH3BP5 (SH3 domain binding protein 5)
- STMN1 (stathmin 1)
- TP53BP1 (tumor protein p53 binding protein 1)
- ZNF783 (zinc finger protein 783)
- ZNF787 (zinc finger protein 787)
- ZNF79 (zinc finger protein 79)
- ZNF821 (zinc finger protein 821)
- ZNF83 (zinc finger protein 83)
- ZNF839 (zinc finger protein 839)
- ZNF84 (zinc finger protein 84)
- ZNF862 (zinc finger protein 862)
- ZNF93 (zinc finger protein 93)
- ZNHIT1 (zinc finger HIT-type containing 1)
- ZNHIT2 (zinc finger HIT-type containing 2)
- ZNHIT3 (zinc finger HIT-type containing 3)
- ZNHIT6 (zinc finger HIT-type containing 6)
- ZNRF4 (zinc and ring finger 4)
- ZP2 (zona pellucida glycoprotein 2)
- ZPBP (zona pellucida binding protein)
- ZRSR2 (zinc finger CCCH-type, RNA binding motif and serine/arginine rich 2)
- ZSCAN12 (zinc finger and SCAN domain containing 12)
- ZSCAN16 (zinc finger and SCAN domain containing 16)
- ZYX (zyxin)
- ZZEF1 (zinc finger ZZ-type and EF-hand domain containing 1)
